Organism: Rattus norvegicus
Source: Enrichr library DrugMatrix
Set type: genes differentially expressed in rat or human cells and tissues after a compound
Resource: https://ntp.niehs.nih.gov/drugmatrix/

Up-regulated or higher (303):
Acadvl, Acd, Acta1, Acyp1, Adi1, Adora3, Akt2, Alad, Amfr, Ankrd13c, Ap2m1, Apoa1, Arf4, Arhgdib, Arid2, Arl8b, Asic3, Atf6b, Atp5f1a, Atp5f1d, Atp5po, Banf1, Baz1b, Bcas2, Bpgm,
Bri3, Bzw1, C1qa, C1qb, C1qbp, C1qc, Calm2, Calm3, Cand1, Canx, Capn15, Carhsp1, Casq1, Ccdc28a, Ccl6, Ccna2, Ccni, Cd47, Cdc42, Cdc42ep3, Cdh1, Cdk1, Cdkn2c, Cdr2, Ciapin1,
Cib1, Cipc, Ckap5, Ckm, Clk2, Clk3, Cndp1, Copb2, Cops6, Coq3, Cox14, Cr1l, Cstb, Ctbp1, Cux1-ps1, Ddx27, Dhrs11, Dnajc9, Dohh, Dpm2, Dusp7, Dynll1, Eif2b4, Eif3h, Emg1,
Erp29, Etf1, Ethe1, Exosc2, Fam89b, Farsb, Fbl, Fcgr3a, Fcna, Fech, Fth1, Fundc1, Gadd45gip1, Gars1, Gata1, Gins1, Glod4, Glod5, Glul, Gpnmb, Gpsm3, Gripap1, Grpel1, Gsr, Gsta2,
Gstp1, H1f0, Hbs1l, Hemgn, Hip1r, Hmga2, Hmgb2, Hmgn1, Hmox1, Hspbp1, Hspe1, Hypk, Id1, Ikzf5, Irf7, Itgb2, Itpa, Jade1, Kansl2, Kmt5a, Lamp1, Lamtor2, Larp7, Ldha, Lgals1,
Lgals3bp, LOC120102456, LOC685548, Lsm5, Lsp1, Luc7l2, Lyar, Lypla2, Maf, Mcm4, Mdc1, Mdh2, Med1, Mgat3, Mier1, Mmp14, Mmp2, Mob2, Morc3, Mpst, Mrpl10, Mrpl17, Mrpl18, Mrpl21, Mrpl27,
Mrpl43, Mrps12, Mrps30, Mrps35, Mta2, Mybl2, Mybpc2, Nap1l4, Ncapd2, Ndufa5, Ndufb11, Ndufb8, Ndufv2, Nedd8, Nherf1, Nipsnap3a, Nme1, Nme2, Nsun2, Nudt21, Nup93, Oas1k, Osbp, Papola, Papss1,
Park7, Pcbp1, Pdcd6ip, Per1, Pgam1, Pola2, Polr2g, Popdc2, Ppm1a, Ppp1cc, Ppp1r9b, Ppp3r1, Prdx1, Prdx2, Prpf38b, Prps1, Prpsap2, Psma1, Psma2, Psma5, Psma6, Psmb9, Psmc1, Psmc5, Psmd3,
Psmd6, Psme1, Psme2, Psmg1, Pttg1ip, Rack1, Rbm17, Rbm3, Rcor1, Rela, RGD1561181, RGD1563521, RGD1564906, Rgr, Rgs12, Rheb, Rhog, Rmnd5a, Rnf114, Rnf19a, Rnf5, Rnps1, Rpl10, Rpl13a, Rpl21,
Rpl29, Rpl32, Rpl35a, Rpl39, Rps10, Rps17, Rps20, Rps3a, Rps5, Rps6, Rps8, Rraga, Rrm1, RT1-DMb, Samd9, Scn4a, Scoc, Septin1, Shmt2, Skic8, Slc40a1, Smc3, Smox, Smpd1, Snrnp27,
Snrnp40, Snrpa, Snrpel1, Snx3, Sod1, Spc25, Srgn, Srrm2, Srsf11, Ssr2, Stat2, Stmn1, Stt3b, Sub1, Tbca, Tgfbr1, Thrap3, Tjap1, Tle5, Tmcc2, Tmem176a, Tnni2, Tomm22, Tpt1, Trappc1,
Trio, Triobp, Ttc1, Tuba1b, Tubb5, Ube2l3, Ube2l6, Ube2r2, Ube2z, Ubl3, Ucp2, Uqcrc2, Uqcrh, Urod, Usp1, Usp18, Usp5, Vdac2, Vps29, Wbp2, Xpo1, Ybx1, Ybx3, Zc3h10, Zfp36,
Zfp36l2, Zfp414, Zfx

Down-regulated or lower (297):
LOC366772 Tpcn1 Dot1l Nedd4 Sparc Uso1 Eif5 Cbln2 Prelid1 Zfp260 Eif2s1 Tollip Bag6 Rab29 Cavin2 Fgf9 Nlgn2 Diaph1 Slc38a2 Pik3cd Akap17a Vwf Rb1 Xpo7 Plac8
Cnot8 Ncaph2 Vim Copa Btf3 Emb H2az2 Fen1 Ube2b Anapc2 Ddx6 Sod2 Khk Nup210 Unc119 Rps19 Rbbp7 Fam120a Srsf5 Synj1 Cdipt Kifc1 Ogt Lgals3 Tnc
Rab27a Sptbn1 Fbxo11 Phf2 Chst10 Msl2 Npy Mrfap1 Clk4 Ets1 Spc24 Lcp1 Limd2 Rnpep Il16 Rpl6 Cops4 Gnb1 Wipf1 Baz1a Anxa1 Ints13 Mgst1 Ezh1 Msrb1
Ca2 Sh3bgrl3 Tacr1 Atp2b1 Kel Ostf1 Strip1 Chordc1 Memo1 Rps11 Nisch Fam111a Prpf6 Dek Dalrd3 Rasgrp2 Sparcl1 Eef2 Guk1 Os9 Btg2 Gabarap Cyb561a3 Selp Arl5c
Usp32 Stk10 Abi1 Puf60 Cd36 C18h18orf32 Zup1 Pcolce Nop53 Arhgef3 Card19 Hipk1 Hspa5 Tpm4 Vdac3 Selenof Usp3 Hspa8 Arl4a Mkrn1 Pecr Hnrnpm Wdr13 Lbr Bach1
Acp5 Cpeb4 Trak2 Prph Furin Ppp1r18 Prg2 Sltm Cox7b Sert1 Atp5mc3 Brox Use1 Pgk1 Tfrc Arl6ip5 Serf2 Ebf1 Afg3l2 Dync1i2 Septin5 Rpsa Alox15 Tmed7 Tsc22d1
Akap12 Kmt2b Isca1 Ypel4 Tln1 Abtb1 Map3k12 Pla1a Cnppd1 Babam2 Mag Cenpt Txn1 F5 Icam2 Gmfg Psmd4 Spcs3 Acly Cd37 Nnt Rbm10 Itm2c Cmpk1 Trappc2l
Tmem223 Mki67 Gusb Zbtb7a Ptpn18 Sdcbp Cxcl12 Pglyrp1 Rpl23 Tmem14c Myh9 Git2 S100a9 Fermt3 Tmpo Slpi Gclc Dstn Ccdc47 Selenop Ip6k1 Dus1l Fhl1 Il2rg Lig1
Abcf1 Flna Pts Col1a1 Hectd1 Dnmt1 Rab6a Creg1 Tbce Ilk Slc4a1 Cul3 Rpl12 Lcn2 Eif3a Igfbp5 Hnrnpu Mrps5 Alas2 Slc7a9 RT1-Da Fcnb Mmp9 Rbm39 Arrb2
Nxt1 Septin2 Abcb10 Ptpn11 Gadd45a Cdc50a Ibsp Dnajc3 Csrp1 Cd53 Sfpq Inhbe Lyz2 Fnbp4 Son Kdelr1 Gda S100a4 Rps15 P4hb Adrb2 Atp6ap2 Hopx Atosb Als2cl
Nedd4l Hp Fbxl5 C17h6orf62-ps1 Rbpms2 Hnrnpa1 Lig4 Brpf1 Pan3 Ddx39a Rnaset2 Tspan3 Rasa3 Derl1 Pitpnb Rbm8a Pmpca Cd48 Tmem50a Mylk2 Cdc25b Hck Nfe2 Map4k3 Rab24
B3GNT1 Hnrnpk Tprg1l Unc93b1 Arap1 Pgap6 Pklr Eef1b2 Tmed2 Fgl2 Pabir1 Prr13 Wdr1 Psme4 Snw1 Tagln2 Fbxw5 Ltap1 Plec Sephs1 Trim28 Rere

Gene set: Carbon Tetrachloride-400 mg/kg in Corn Oil-Rat-Bone marrow-1d
